# BRD-K12484748

Organism: Homo sapiens
Source: Harmonizome dataset LINCS L1000 CMAP Chemical Perturbation Consensus Signatures
Set type: small molecule perturbation
Association: gene-small molecule associations by differential expression of gene following small molecule perturbation
Measurement: gene expression by L1000 assay

Increased expression (2):
- CHN1 (chimerin 1)
- CPNE1 (copine 1)

Decreased expression (2):
LSM5, PGAM1
